# Melperone

Organism: Homo sapiens
Source: Enrichr library LINCS L1000 Chem Pert Consensus Sigs
Set type: genes differentially expressed after treatment with a drug or compound
Resource: https://maayanlab.cloud/sigcom-lincs/#/Download

Up-regulated or higher (246):
ADAM10, ADAT1, ADCY9, ADGRG6, ADIRF, ADO, AGR2, ALCAM, ALDH1A3, ANO1, APOLD1, ARPC5L, ATG3, ATP6V1G1, AUTS2, B4GALT6, BCHE, CA2, CAMP, CANT1, CAPN3, CARMIL1, CBFB, CCN3, CCNF,
CDH3, CDK6, CDKN1B, CEACAM6, CEBPZ, CH25H, CHEK1, CHMP6, CHORDC1, CLDN10, COL6A2, COQ8A, COX6C, CRABP2, CRIP1, CST6, CTNNAL1, CTSK, CTSV, CUX1, CXCL1, CXCL14, CXCL8, CYB5R2, DAAM1,
DACH1, DCPH1, DCT, DDX21, DEPDC1, DNAJA3, DNTT, ECHDC3, EDNRB, EGR3, EIF2S1, ELN, EMP2, ENPP2, ESR1, FBXW7, FEZ1, FGFBP1, FGFR3, FGFR4, FLG, FUT8, FXYD6, GALNT14, GALNT6,
GATM, GGCT, GINS2, GPM6B, GPR137B, GPX7, GRB10, HBB, HERC5, HES1, HMG20B, HMGN1, HNRNPA2B1, HNRNPD, HNRNPM, HOPX, HSP90AA1, HSPA2, HSPD1, HSPH1, HTR2B, ID4, IDE, IFI6, IGF1R,
IL13RA2, INPP4B, IRX5, ITPKB, KCNJ15, KIF3B, KLF2, KLK6, KPNA2, KRT19, KRT5, KRT6A, LAMP5, LGALS3, LPAR1, LPCAT1, LRRC32, LSM5, LSM6, LY6D, LYST, MALL, MAP4K4, MARCKS, MCM5,
MCM6, MDFIC, MFAP3L, MFAP4, MLANA, MLLT11, MMP10, MMP3, MTERF3, MYBL1, MYLK, NAT1, NDNF, NFIB, NLRP2, NQO1, NRCAM, OLFM4, PAF1, PAMR1, PAX5, PDE4B, PDZRN3, PGAM1, PI3,
PIK3C2B, PIK3R1, PKM, PLIN2, PMP22, PPFIBP2, PPIF, PRKD3, PRPF4, PTGIS, PTX3, QPCT, RAB15, RAB25, RAB32, RAB38, RASIP1, REG3A, REL, REV3L, RFWD3, RGS20, RHOB, RNF4, RPL39L,
RPS4Y1, RUNX3, S100A12, S100A2, S100A7, SATB2, SCRG1, SERPINB2, SHCBP1, SLC12A2, SLC16A6, SLC17A3, SLC25A15, SLC25A32, SLC39A8, SMAD1, SMAD6, SMC1A, SNAP25, SNAPC1, SORL1, SOSTDC1, SPINT2, SPON1, SPON2,
SPRY2, SRC, SRPX, SRSF1, ST6GALNAC2, STAT3, STK10, STMN2, STXBP2, SUPV3L1, SVIL, SYNJ2, SYNM, TACSTD2, TCFL5, TEX10, TEX30, TFAP2C, TGFBR2, TGFBR3, THBS1, TIAM1, TKTL1, TLE1, TNC,
TOB1, TP63, TPD52, TPM4, TRIB2, TSPAN13, TSPYL5, TUBA4A, TXNDC9, TYRP1, UGCG, VAV3, VDAC1, VPS35, VRK3, WASHC4, XYLT1, ZBTB10, ZNF200, ZNF423, ZNF586

Down-regulated or lower (240):
A2M, ABCG1, ABHD14A, ABHD6, ACSL3, ACSL5, ACSM3, ADAM28, ADAMDEC1, ADGRF5, AFP, AGTR1, AKR1B10, AKR1C1, AKR1C2, AKR1C3, ALB, ALDH1A1, AMT, APBB2, APOC1, APOL3, ARG2, ARHGEF3, ARID5B,
ARL4A, ATP5IF1, BPGM, BPHL, BSG, BTN3A3, C1QA, C1QL1, C1RL, C2CD5, C3, CALCOCO1, CBS, CCL8, CCN2, CD33, CFB, CFH, CFI, CHI3L1, CLEC7A, CNIH4, COL3A1, CP, CPM,
CREB3L2, CRELD1, CTSE, CXCL10, CXCL11, CXCL13, CXCL9, CYBRD1, CYTL1, DAD1, DEGS1, DEPP1, DHCR24, DHCR7, DHRS7, DPM3, DPP4, DPYD, DPYSL3, E2F2, EFEMP1, EFNA1, ELP1, EPS8L2, ERAP2,
ERMP1, ETHE1, EXT1, F5, FADS3, FCGBP, FGA, FGG, FILIP1L, FKBP2, FLRT3, FN1, FOLR1, GABRE, GATAD1, GBP1, GBP2, GCLC, GFPT2, GIMAP6, GLUL, GPATCH8, GPRC5B, GPX3, GSTT1,
GTPBP8, GZMA, HLA-DMB, HLA-DQA1, HMGCS1, HSD17B11, HSD17B2, IDO1, IFITM2, IFITM3, IFT57, IGBP1, IKBKE, IL18, IL1B, IL32, INHBE, IRF1, ITIH2, ITM2A, ITM2B, KDELR3, KLK2, KLK3, KRT18,
KYNU, LAMB1, LEPROT, LETMD1, LGALS2, LIMS1, LMO4, LTA4H, LY96, MAOA, MEAF6, MECOM, MEIS1, METTL5, MSLN, MSMB, MUC5AC, NCKAP1L, NDRG3, NDUFB7, NELL2, NKX3-1, NNMT, NR1H3, NUPR1,
NVL, OBSL1, OPN3, ORAI3, PAN2, PCCB, PDGFC, PDZD2, PGD, PIM1, PLA2G4A, PLAAT4, PLAC8, PLAUR, PLOD2, PMEPA1, PNRC1, POLR2I, PPARG, PPOX, PPP1R9A, PRKCA, PRSS21, PSMB9, PTN,
RABAC1, RARRES1, RARRES2, RDH11, REPIN1, RGCC, RGS16, RRAS, RTN1, SCPEP1, SEC11A, SELENBP1, SELENOP, SERPINA1, SERPINA3, SERPINB1, SERPINB6, SERPING1, SIRT3, SLAMF8, SLC12A8, SLC1A1, SLC39A14, SLC6A8, SLPI,
SMARCA1, SOD2, SQLE, SSR4, STAB1, STAP1, STAR, STC1, STEAP3, SULT1C2, TAPBPL, TARBP1, TBCB, TFPI, TGFBI, TIMM9, TLR4, TM4SF1, TM7SF3, TM9SF3, TMEM45A, TMPRSS2, TMPRSS3, TMT1A, TPSB2,
TRAPPC3, TRIM8, TSPAN1, TSPAN15, TSPAN8, UAP1, UFC1, VEGFA, VEGFC, VLDLR, VNN1, VSIG4, WDR13, YES1, ZNHIT1
